Set: Leflunomide-30 mg/kg in Corn Oil-Rat-Liver-1d
Species: Rattus norvegicus
Database: Enrichr library DrugMatrix
Set type: genes differentially expressed in rat or human cells and tissues after a compound
Resource: https://ntp.niehs.nih.gov/drugmatrix/

Up-regulated or higher (321):
Psmb7, Slc35b4, Pemt, Klf9, Fam111a, Abhd14b, Uxt, Asgr2, Sult1e1, Ghdc, Pbld1, Trir, Ang, Fbxw5, RGD1564906, Ndufv2, Unc5a, Fth1, Khk, Hrg, Gsta2, Dohh, Slc25a33, Rbm25l1, Acp2,
Cstpp1, Ccr5, Cyp3a18, As3mt, Syt11, Btf3, Cpt1a, B3gnt7, Nupr1, Arhgap8, Smad5, Psma2, Ap2b1, Slc25a25, Nfe2l2, Nipsnap1, Psmd3, Chrnb1, Zfp36l1, Pgrmc1, Slc3a2, Rps3a, Ace, C8b, Atp5po,
Tmem14c, Btg2, Mbl1, Adra2b, Tst, Ccng1, Myd88, Hrh3, Grpel1, Mgmt, Tpsb2, Grem1, Kcna2, Prodh2, Txn1, Rpl35a, Sult1b1, Tpt1, Adora1, Cyp1a2, Hsd17b10, Mrps5, Orm1, Rbm8a, Zfp787,
Acaa1b, Use1, Gnpnat1, Tat, Hacl1, Odc1, Bri3, Psmb3, Glyatl2, Tmem176a, Slc22a18, Slc7a7, Bacc1, Rps10, Mapk14, Sar1b, Retsat, Prdx4, Mgat2, Mecp2, Bsg, Ibsp, Alad, Ppm1f, Slc27a2,
Trnt1, Gatad2b, Eef1b2, Atp7b, Gpr176, Id3, Exosc4, Cavin3, Fetub, Eci3, Cops2, Ivd, Cyp3a23-3a1, Haao, Leng9, Klf6, Pold4, Sirt5, Adam10, Gemin6, Pfdn5, Mbd3, Rnd2, Comt, Pola2,
Acadl, Perp, Pah, Lsr, Dao, Cfap126, Zfp36, Rpl32, Glmp, Mgat1, Serpini2, Hsd17b2, Psmd2, Gfra3, Nrbp1, Itm2c, Gstp1, Tnfrsf11b, Proc, Aox1, Selenbp1, Prdx1, Copb2, Scaf11, Mcpt1,
UGT1A6, Folr1, Tmt1a, Cd302, Vps33b, Acads, Dph3, Yrdc, Cckar, Fhl2, Or7a38e, Cox5a, Slc6a18, Vps51, Ndufb8, Mat1a, Serf2, Trappc6a, Smyd5, Ugt2b15, Pgap6, Ephx2, Gsta3, Nradd, Hspb3,
Cmbl, Ppie, Tceal9, C9h2orf69, F5, Hadh, Fbp1, Ndufa3, Slc17a5, Stard10, Enpp2, Sparc, Net1, Swi5, CES5, Ca5a, Ctsl, Abcb6, Ces1c, Rps17, Adra1b, Gdf15, Urah, Ndufb11, Nme3,
Cnn3, Gc, Atad2, Reep6, C5h1orf210, Azgp1, Shmt2, Ier2, Adi1, Nqo1, Jade1, Hpn, Psme1, Pkdcc, Emc3, Mtarc2, Tsku, Zeb1, Pklr, Gch1, Cyb5a, Ptgis, Eif2s2, G6pc1, Rai14,
Polr2c, Cdc45, Dhrs1, P2rx2, Herpud1, Lgals8, Timm13, Ubqln1, Ubqln4, Gadd45a, Numb, Katnbl1, Cyp1a1, Junb, Asgr1, Snrnp25, Rpl39, Ypel3, Tbca, Fabp7, Asic3, Ap2m1, Sdc2, SULT1C1, Fahd2a,
Pcp4l1, Pip5k1c, Rrp7a, Grm7, Agxt2, Cyp2c6, Amacr, Gss, Jagn1, Zp3, Crmp1, Foxn3, Psmb4, Etfb, Slc22a1, Cyp2e1, Cyp2a2, Abcb11, Pth2r, Serpina3m, Cyp2u1, Ndufa5, Ndufb7, Naxe, Rpl29,
Uqcc2, Cops4, Peli1, Egr1, Marf1, Acsm2, Fmo5, Tln2, Macrod1, Rbis, Atp5f1d, Sst, Atf3, Cela1, Il10ra, Apoe, Sars1, Mif, Tnfsf12, Ttn, Manf, Igfbp2, Ncoa3, Tuba1b, Bckdhb,
Ppp4r3a, Dhrs3, Mst1, Sephs2, Pnck, Sod1, Nedd4, Stbd1, Rps19, Mterf4, Stmp1, Cyp2c11, Atp5f1c, Eif2s1, Ephx1, Arf5, Cxcl1, Rpsa, Tmem205, Hspa8, Thpol1

Down-regulated or lower (279):
Wdr83os, Tmub1, Depp1, Pgam1, Pon2, Akr1d1, Gls2, Gstt3, Acadm, Itih3, Hnrnpk, Tars1, Gamt, Cept1, Apcs, Vkorc1, Ece1, Pabir1, Sdcbp, Ctbp1, Tmem97, Serpind1, Cltc, Carhsp1, Msmo1,
Ahcy, Acsl3, Itih4, P4hb, Aadat, Ltap1, Psmg1, Tacr1, Tmed9, Litaf, Cycs, Nsdhl, Rps8, Sert1, Fdft1, Serpina3c, Maob, Ctsc, Erlin1, G3bp2, Itpa, Cops9, C13h1orf115, Vdac2, Cpb2,
Osgin1, Skap2, Sc5d, Vdac3, Pmvk, Atp6ap2, C3, Hmga2, Cd74, Scp2, Trappc13, Tubb4b, Nipsnap3a, C2, Ebp, Akr1a1, LOC120101643, Tm4sf4, Ppp1r3c, Slc25a20, Rbbp7, RGD1565157, Clpx, Mlycd, Ehhadh,
Hao2, Idi1, Sult2a1, Kynu, Sult1a1, Ca3, Pon1, Akr1c14, Rnf19a, Mogs, Bmal1, Nptxr, Ammecr1l, Rpl23, Csrp1, Tmed2, Cyp2c22, Pyroxd2, Nlgn2, Plpp3, Hmgcs1, Nrep, Canx, Rab11a, C4bpb,
Inhbe, Hectd1, Rida, Selenop, Eef2, Slc16a1, Pccb, Nubp1, Rpl10, Srsf11, Popdc2, Crot, Apoa5, Ldhal1, Gnmt, Dync1i2, Slco1a1, Chkb, Gckr, Prph, Rab5if, Tsc22d1, Hsbp1, Cth, Lypla2,
Chmp5, Slc25a30, Kmo, Lman1, Apoc1, G0s2, Otc, Tram1, Nr1h4, Cp, Pgrmc2, Dnase1l3, Stt3b, Sypl1, Rps6, Csad, Pecr, Notch2, Rpl12, Aadac, Acaa2, Txndc15, Ldha, Lamp1, Psma6,
Srsf5, Apoa2, Gk, Hp, Acsl4, Pxmp4, Acy1, Dync1li2, Adtrp, Mdh2, Ubl3, Cdipt, Pnrc1, Papss2, Wbp1l, RT1-Da, Hsd17b6, Cstb, Phb2, Atp5mc1, Cpt2, Slc25a3, Pttg1ip, Ndufb5, Cfi,
Cdo1, Timm10, Map2k5, Mgat4b, Htra1, Nsun2, Egfr, Adh1c, Srd5a1, Echdc2, Serp1, Sub1, Fmo1, Sdhb, Pawr, Snx3, Rpl6, Aldh3a2, Glod5, Mgst1, RGD1565889, Pigr, Eif5, Cxxc5, Slc19a2,
Fam120a, Pdia5, Atp5mc3, Acss2, Selenof, Bkgd, Acox1, LOC100910973, Hibadh, Pacc1, Erp29, Esd, Fbxo9, Dynlt3, Cdip1, Ccdc47, Tcp1, Pgk1, Rarres2, Alcam, Gjd2, Hsd17b12, Znrf1, Stac3, Fads1,
C1qbp, Gda, Hnrnpm, Nit2, Secisbp2l, Ptcd3, Mvd, Fabp1, Dhtkd1, Fasn, Cyp51, Rnase4, Myh9, Npc2, Wfdc2, Mrps7, Rbp1, C4bpa, Serpina10, Alb, Atp5f1a, C1qa, Ethe1, C9, Cdc42,
Ppa1, Ftcd, Cdc50a, Psmb9, Upb1, Rcbtb2, Pxmp2, Ctsf, Igfbp3, Serping1, Rps11, Dusp3, Slc39a8, Adora3, Psma5, Psmb10, Tmem150a, LOC120102456, Tgm2, Cideb, Tyrobp, Pdia3, Gck, Gbe1, Ccl6,
Arhgef19, Acly, Cxcl12, Ankrd13c
